Organism: Mus musculus
Source: Enrichr library TF-LOF Expression from GEO
Set type: genes differentially expressed after knockdown, knockout, mutation or overexpression of the named gene
Resource: http://www.ncbi.nlm.nih.gov/geo/

Up-regulated or higher (972):
Ptpn21, Ankrd44, Dcaf13, Cilp, Gab2, Tagln2, BC010981, Trip12, Dbnl, Chn2, Nupr1, Ddr2, Gnai1, Pgrmc1, Ywhaq, Smc4, Col8a1, Eln, Dusp22, F2r, Gm16316, BB627097, Ndfip1, Ankrd1, Nav1,
Anp32b, Slc43a2, Fhl1, Ppic, Stox2, Hmgcs1, D9Ertd720e, Nbl1, Sprtn, C130075A20Rik, Csgalnact2, Cacna2d1, Clic5, Ubqln4, Evc, Ttll12, Golim4, Ncbp1, Bbs4, Vkorc1, Akirin2, Anxa1, Dnajc14, LHFP, Lman1l,
Ubxn1, Col4a5, Sdc2, Foxc1, Sorbs3, Msl1, Trim2, Prnp, Cdkl2, Ttl, Itih5, Uty, Anp32e, Snhg4, Ddx3y, Ywhaz, Eif4e2, Mfsd6, Zc3h4, Blvra, Naglu, Kctd3, Ddx51, AV257745, Degs1,
Ubtd2, Rap1b, Npdc1, Fam114a1, Svep1, Ino80c, Tkt, 4930579G24Rik, S100a16, Vps37a, P4hb, Asap2, Commd10, Psip1, Eef1a1, Tspan9, Paf1, Gm13889, Adcy7, Ckap4, Stau1, Pdcl3, Sparc, Tmsb4x, Pik3r3,
2310030G06Rik, Celf2, Prkar1a, Lamtor1, Tnfrsf22, Gramd1a, Fstl3, Stam, Map1a, Cp, Tmbim1, Cyth3, Rcc2, Loxl3, Polr1d, Trim41, Armcx3, Nktr, Mtpn, Sclt1, Maf, Hoxd8, Ppp2ca, Emilin1, Plpp5,
Fbxo9, Rasa3, Enah, Mgp, Ccn5, Gm5526, Arf6, Znrd2, Mir100hg, Pea15a, Reep3, AI506429, Chml, Uchl5, BB764453, Gmfb, Anxa4, M6pr, BG064946, Erbin, Stx6, Psmb10, Ltbp2, Cdc42, Tpm3,
Faim, Ccdc50, Tmem43, Itgav, Phlda3, Taok3, Fat1, Aldh1a1, Aggf1, Slc10a3, Rcn3, Arhgef7, Prkab2, Emp3, Anxa2, Epb41l2, Zc3hav1, Ehbp1l1, App, Plekho1, Etv5, Atp8b2, Rhou, Fgfr1, Igsf8,
Ndn, Pcmt1, Hectd2, Coro1b, Zfp326, Cttn, Myl9, Amot, Pcolce2, Cenpc1, Rrp12, Ankrd10, Dcn, Rgs10, Myh10, Myo5a, Slc7a5, Arf5, Fbln5, Nid1, Pla1a, Trim27, BM115786, Clca1, Psmd8,
Pde12, Gng10, Dap, Fgf11, Pde3b, Srsf1, Rap2a, Gnb1, BB531595, Itgb5, Ppm1m, Arl4c, Dapp1, Panx1, Plxnb2, Nolc1, Nup93, Cep170b, Smap1, Med10, Cltb, Pqbp1, Ddit3, Creb1, Slc38a1,
S1pr2, Rhoc, Bgn, Zeb1, Rps12, Mtch2, 5830427D02RIK, Mxra8, Aff2, Rab23, Lhfpl2, Synm, Adamtsl2, Pofut4, Aff3, Mfap5, BB353142, Fkbp1a, Gas5, Nsmf, Cd34, Rab3ip, Sipa1l1, Syn2, AW550321,
Slc9a9, Naa50, Fus, Col6a2, Lmcd1, Pcolce, Cd9, Fam216a, Mapre1, S100a4, Spred1, Tnfrsf1a, Gspt1, Alpl, Pde8a, Sgpp1, Dnpep, Ppib, Dse, Rras2, 1500009L16Rik, Arpc2, Dlgap4, Matn2, Fads1,
Dpp3, Lrp11, Dhps, Thbs4, Poldip3, Camkk2, Zfp608, Rps27l, Rras, Serf1, Usp24, Tspo, Olfml1, Nt5c, Cdv3, Ckb, Csrp1, Tbl1x, Llph, Ttc8, Esm1, Hnrnpul2, Abi2, G6pdx, Os9,
Skic8, Axl, Bcl2, Fbln2, Procr, Osbpl9, Sorl1, Atp1b3, Adat3, Qsox1, Nek1, 1700025G04Rik, Vgll3, Prelp, Bbx, Ptrhd1, Vegfd, Tor1aip2, Cst3, Zfp37, Rab40b, Sfi1, Cspg4, Pdpn, Vamp2,
Acss2, Id4, Smarcc1, Efemp2, Sh3bgrl3, Pdlim2, Adam19, Arl1, Smarca2, Sfrp2, Pakap, Islr, Vasp, S100a11, Paqr4, Phtf1, Hmgn5, Crebzf, Srp54c, Sae1, Cyb5r3, Ccdc80, Suco, Fam135a, Dek,
Serpine2, Tomm22, Hdac1, Cdk6, Tspan3, Tmsb10, Map4k4, Sod3, Fxyd6, Crip1, Tmem45a, Ptn, Synpo, Eif2s3y, Cyp20a1, 9530068E07Rik, Slc24a2, Cyp51, AV230978, Mpzl3, Spsb4, BB003660, Srsf11, Sec11c, Calm1,
Clmp, Ogfrl1, Nln, Dkk3, Pbx3, Agmo, Snap91, Atp6v0b, Pdcd6, Actr3, Aktip, Ctps2, Asl, Tomm70a, Nox4, Plekha6, Olfml3, Cnot6, Bin1, Esyt1, Pdlim3, BB206454, Ccdc68, Snd1, Atl3,
Loxl1, Col4a1, Marchf8, Twf2, Ptgr1, Mfap4, Gk, Plat, Tpra1, Far1, Msn, Tspan17, Alyref2, Lgals3bp, Tiam1, Ahnak, Ubxn4, Pmp22, Ap3s1, Tril, Zfr, Dapk3, Aldh18a1, Brip1os, Slc25a1,
Plcb4, Cfh, Pip4k2a, Golgb1, Cnrip1, Mical1, Capza1, Vcan, BG071154, Sirpa, Wdr1, Capn2, Evi5, Rrbp1, Anapc2, Eeig2, Shroom3, Pdgfd, Foxp2, Papss1, BM220110, Irf2bpl, Zfc3h1, Dnm3os, Septin5,
Lipa, Chmp4c, Enoph1, Leprot, Gpc4, Qpct, Pls3, Armcx2, Col5a1, Actg1, Prrx1, Rin1, Xpot, Hif1a, Sec22b, Txndc5, Capg, Fndc1, Lpin2, Dpy19l1, Lrrk1, Bcl2l2, Phkg2, Hnrnpab, Serpinf1,
Prkag2, Twf1, Cpxm2, Abca8a, Iqgap1, Tubb2b, Rtkn, A630072M18Rik, Ccnd1, Rbbp8, Clca2, Gask1b, Papss2, Mdfic, Cpeb1, Ahcyl1, Slc12a4, Ankrd23, Cbx5, Klhl6, Sfxn1, Plp2, Stt3a, Golga7, Kdm5d,
Meox1, Prkcb, Nipsnap3b, Pdlim5, Creb3, Ptprs, Ppia, Fndc3b, Upp1, Sigmar1, Ddah1, Shisa3, Ankrd28, Ptgis, Il17d, Golm2, St3gal2, Stx12, Sptan1, Pus7, Nagk, Slc25a5, Zbtb4, Ltbp3, Cep83,
Acot10, Acsl5, Ahnak2, Tsr3, Mllt11, Atf5, Tbx20, Polr1e, Col1a1, Uba5, Fbln1, Dpysl2, Mettl9, Tradd, Taf9-ps, Mapre3, Cnpy4, Rab31, Ptpn9, Ptdss1, Tcf25, Rab27b, C4b, Snx10, Eid1,
Eif4a1, Bend4, Mrc2, Glmp, Igfbp7, Pdlim7, Cx3cl1, Rragc, Nmrk2, Eif5, Prelid1, Anxa5, Gskip, Utp23, Rap2c, Arhgap11a, Ube2ql1, Mindy3, Nol3, Slc2a3, Parp9, Ppig, Kctd10, Scn7a, Sema5a,
Fibin, Nucks1, St6galnac4, Psma5, Phlda1, Dbn1, Atp13a3, Gas6, Snx1, Tmem62, Ube2e1, Selenom, Rtn4, Fzd1, Gm8894, Fam13b, Extl3, Dcun1d1, Mmp23, Col15a1, Rnf6, Frzb, Timp2, Guk1, Pigq,
Endod1, Ptger4, Znhit6, Nudcd2, Vash1, Fstl1, Tmem204, Ecm1, Lmna, Sumf1, Slitrk4, Kif5b, Wipf1, Tnks2, Fam120a, Pde9a, Fbxo22, Vgll2, Lamp2, Vwa1, Senp2, E230013L22Rik, Rnf115, Arpc5, Camta1,
Prpf4b, Serpinb6a, Nlrp10, Ctsa, Klc1, Set, Slc39a7, Uprt, Pafah1b3, Anxa7, Vps29, Cd44, Ptprg, Mmp2, Limd2, Lpar1, Tgfb2, Hdgfl3, Higd1a, Sbno1, Coro1c, Gas2l3, Vim, Crlf2, Arl8a,
Rbp1, Creb3l2, Snx5, Cox19, Eif5b, Lrp1, Actn1, Tnfrsf12a, Rab11fip5, Cyb561, Arrb1, Parva, Kif21a, 2900026A02Rik, Srp14, Comtd1, Rbms3, Igfbp6, Aen, Uck2, Mef2c, Caprin2, Pros1, Tgfb3, Exoc5,
Slc4a2, BC005624, Rpap3, Csnk1g1, Nkd2, Celf1, S100a10, Dpysl3, Rcan1, Lmo2, Ppp1r14b, Tiparp, Tmem184c, Lgals1, Styxl2, Cib1, Nmt1, Fbn1, Ehd2, Pcgf6, Gnao1, Pgrmc2, H3c15, Comp, S100a6,
Fzd7, Timp1, Lrrc8d, Trps1, Csf2ra, Nucb2, Thsd7a, Skap2, Rab4b, Acot9, Dennd5a, Camk2n2, Mxra7, Pmepa1, Slc1a3, Tbc1d20, Adamtsl5, Naalad2, Abcc1, Loxl2, Niban2, Chmp1b, Arf2, Mfge8, Ube2e2,
Purb, Cd99, Fbxl16, Ostc, Sh3glb1, Hmgb1, Iffo1, Klc4, Mafk, Ostf1, Adamts2, Cnp, Cd24a, Oaf, Elovl1, Bzw1, Bicc1, Trp53bp1, Hycc2, Fam20c, Pdgfc, Bbln, Septin7, Satb1, Gpm6b,
Dstn, Slc35h1, Chrnb1, Wdr46, Smim12, Ccdc88a, Cnn3, Txndc17, Peak1, Meg3, Kdelr3, Slc39a6, Crispld2, Wipi1, Crtc3, Ppm1g, Rpl3, Igf1, Usp11, Azin1, Nlrc3, Cfl1, Snhg1, Odc1, Igfbp4,
Ncor2, Spire1, Idi1, Ints6, Pdgfra, Flot2, Ikbip, Masp1, Prickle4, Aspn, Itgb8, Commd5, Sema3b, Emp1, Atosb, Rpl13a, Tgfb1i1, Sulf2, Gpr137b-ps, Stoml1, Rnf215, Nek7, Sh3d19, Klhdc2, Diaph2,
Pon2, Nrtn, P3h2, Kctd12, Itga6, Plscr3, Wasl, Msrb1, Col6a1, Smyd2, Mrpl20, Lpp, Unc5b, Lrrcc1, Rad23b, Slc35e3, Ppcs, Ctnnd1, Cystm1, Tln1, Snrnp70, Washc2, Sfrp1, Rab6a, Col5a2,
Hexb, Zfp367, Cks2, Sh3bgrl, Cald1, Nuak1, Dock7, Txndc9, Fgl2, Pfn1, Ro60, Actn4, Trim47, Cfap36, Gas2l1, Rnft1, Praf2, BM240648, Fermt3, Ik, Cltc, Selenof, Nabp1, Slc1a5, Ntn4,
Kcnj14, Akr1a1, Eno2, Hnrnpdl, Plvap, Hspa2, Lamc1, Ifi35, Itga9, Aven, Anapc15, A730054J21Rik, Cdipt, Pid1, Dnajc7, Tmem9b, Rab8b, Casp12, Hk1, Timm17b, Acbd3, Atxn10, Calu, Pkd2, Gsn,
AI314604, Slc35a4, Nmd3, Akirin1, Atp6v1h, Gsto1, Tulp4, Lrrfip1, 1110002E22Rik, Apcdd1, Fkbp10, Eps15, Gjc1, Mtmr6, Aopep, Wsb2, Bag2, Tmem50a, Hectd2os, Cd248, Rhbdf1, Kbtbd11, Cdk8, Col4a4, Gpx3,
Gdf15, H3f3b, Arhgef12, Stap2, Mtdh, Scrn1, Pmm1, Synpo2l, Ace, Cygb, Ttpal, Samd4, Akip1, Gulp1, Syncrip, Itgbl1, Armcx1, Gnai2, Sec61a1, BG074662, Rab43, Stk3, Taf13, Arhgef40, Shc1,
Crlf1, Itm2c, Spon1, Srgap2, Scn1b, 2310011J03Rik, Atad2, Kctd17, Ctsz, Usp47, Itga8, H13, Col4a3, Slc25a24, Dck, Srpx2, Pla2g4a, Dpt, Medag, Szrd1, Slc41a2, Igdcc4, Col1a2, Uba3, P3h3,
Traf3, Arhgef25, Tigar, Postn, Arf3, Tgfbi, Cntd1, Noc2l, Atp1b1, E2f3, Cpne8, Dab2, Fxyd5, Ube2d2a, Plpp1, Sdc3, Tcf21, Dsel, Zdhhc2, Vat1, Yaf2, Nppa

Down-regulated or lower (653):
0610009L18Rik, 1444203_AT, 1459668_AT, 1459931_A_AT, 1700019L13Rik, 1810014B01Rik, 1810065E05Rik, 2210016H18Rik, 4732491K20Rik, 4831440E17Rik, 4930544N03Rik, 4933411K05Rik, 5830445D09Rik, 5930409G06Rik, 6030442H21Rik, 9030622M22Rik, 9530097N15Rik, A130038J17Rik, A530016L24Rik, A930018M24Rik, A930025H08Rik, Aasdhppt, Abcb7, Abcc8, Abcc9,
Abhd18, Ablim1, Acaa2, Acacb, Acads, Acadsb, Acadvl, Acat1, Acot2, Acot7, Acsl1, Acss1, Acvr2a, Adam22, Adcy6, Adcy9, Adgrl4, Adhfe1, Adk, Agbl3, Agl, Agtpbp1, AI790191, AI851474, Aifm1,
Akr1b10, Akt2, Aldh1l1, Aldh4a1, Aldh5a1, Aldh6a1, Alg12, Amacr, Amd1, Ank, Ankrd33, Ano10, Ap4s1, Apbb1, Apoo, Apool, Aqp4, Aqr, Arhgap20, Arl3, Arl4d, Art3, Art5, Asb11, Asb14,
Asb15, Asf1a, Atcayos, Atg2a, Atl2, Atp1a2, Atp2a2, Atp5f1d, Atp5mc2, Atp5mf, Atp5pb, Atp5pf, Atp5po, AU040320, Auh, AV174022, AV319481, AV342748, AW539389, AW557538, Bace1, BB011750, BB056087, BB201131, BB201205,
BB278215, BB292344, BB303582, BB310408, BB472451, BB477614, BB518997, BB529013, BC004004, BC018446, BC023202, Bcam, Bckdhb, Bcl2l11, Bcl2l13, BE457624, BE852889, Bfar, BG064506, BG069729, BG073921, BG076370, BG095184, BI076662, BM115624,
Bsg, C030004M13Rik, C030008P14Rik, C1galt1, C330006P03Rik, Ca4, Ca8, Cabcoco1, Cacna1c, Cacng6, Calr3, Camkmt, Canx, Carm1, Carnmt1, Cars2, Cav1, Ccdc12, Ccdc141, Ccdc159, Ccdc47, Ccdc69, Ccdc97, Ccnh, Ccni,
Cdc25c, Cdc37l1, Cenpv, Cep68, Cep85, Ces1d, Chac2, Chchd3, Chchd7, Cish, Clasp2, Clcn3, Clec4b1, Cln6, Clpp, Clpx, Clybl, Cmss1, Cmtm8, Cmya5, Cnot4, Cobll1, Cog6, Coq9, Corin,
Cox15, Cox6a2, Cox6b2, Cox7a2, Cox7c, Cpeb3, Crat, Crkl, Ctf1, Cul3, Cutc, Cyp4b1, Cyth1, D11Ertd326e, D130012P04Rik, D13Ertd787e, D2hgdh, D630004N19Rik, Dach1, Dag1, Dbt, Dcaf12l1, Dcun1d5, Ddx3x, Decr1,
Dennd1b, Dennd4c, Dep1, Depp1, Dgat2, Dgkd, Dglucy, Dguok, Dhrs11, Dip2c, Dlat, Dnaja3, Dnajc15, Dnajc28, Dnm1l, Dnph1, Gpt, Dram2, Drc8, Dusp18, Dusp7, Dut, Ears2, Ebna1bp2, Echs1,
Eci2, Ednra, Efnb3, Egflam, Ehhadh, Eif1, Eif3l, Eif4a2, Eif4g2, Elane, Elavl1, Emilin2, Emp2, Engase, Entpd5, Hlf, Epb41, Epha4, Ephx2, Erc1, Esrrb, Etfa, Etfb, Etfdh, Etl4,
Evl, Exd2, Exosc5, Fabp4, Fah, Farp2, Fastk, Fastkd1, Fbxo3, Fbxo31, Fdft1, Fgd4, Fgf13, Fitm1, Fitm2, Fkbp4, Fndc5, Frmd5, Frs3, Fyco1, Gab1, Galm, Gata6, Gbp10, Gcdh,
Rgs16, Gdf2, Ggnbp1, Ghr, Gja3, Gm10044, Cycs, Gm19277, Gm20362, Gm2223, Gnmt, Got1, Got2, Gpcpd1, Gpd1l, Gpr22, Gpt2, Grk3, Gstk1, Gstm7, Gtf2i, Gtf3c1, Gtpbp10, Gys1, Hadhb,
Hbb-bh1, Hccs, Hdlbp, Hemk1, Herpud1, Herpud2, Hexim1, Hhatl, Hibadh, Hint3, Hjv, Hnmt, Homer1, Hopx, Hrc, Hsd17b10, Hsdl2, Hspa9, Idh1, Idh2, Idh3a, Ift81, Ikzf5, Il10rb, Immp1l,
Iqschfp, Irf2bp2, Irs1, Isoc1, Itgb1bp2, Itpr2, Ivd, Jak1, Jam2, Jph2, Kantr, Kcmf1, Kcnd2, Kcnh2, Kcnj3, Kcnj5, Kcnk3, Kdm6a, Kif1b, Klf12, Klf15, Klf9, Klhdc1, Klhdc3, Klhl21,
Klhl23, Klhl24, Klhl7, Kri1, Kyat3, L2hgdh, Lama5, Dld, Letm2, Lifr, Lingo3, Lmo7, Lpcat3, Lpin1, Lpl, Lrrc39, Lrtm1, Maob, Map2k5, Map3k12, Map3k5, Mapk10, Mapk14, Mapk1ip1, Mapkapk3,
Marchf6, Mat2b, Mblac2, Mbnl2, Mccc2, Mcee, Mcrip2, Me3, Med13l, Memo1, Mettl23, Mfn1, Mgrn1, Mgst3, Mia2, Mief1, Mif4gd, Mims1, Mitf, Mlf1, Mlycd, Mm2pr, Mmgt1, Mmut, Mpc2,
Mpped2, Mrpl23, Mrpl39, Mrpl42, Mrpl48, Mrpl50, Mrps24, Mrps30, Mrps31, Mrps28, Ms4a15, Msl3, Mterf3, Mtfr1, Mthfd2l, Mxi1, Myadml2, Mybl2, Myh6, Myh7, Mylk4, N4bp2, Nadk2, Nampt, Ncapd3,
Nceh1, Nckap5, Ndc1, Ndufa12, Ndufa3, Ndufa5, Ndufa7, Ndufb4c, Ndufb5, Ndufs1, Ndufs4, Ndufs5, Ndufs6, Ndufs8, Ndufv1, Neo1, Nnt, Npc1, Nrk, Nsmaf, Nsun4, Nudt12, Nudt4, Nudt7, Oat,
Oplah, Oxa1l, Pank1, Parp1, Pcca, Pccb, Pcdh7, Pcnt, Pctp, Pde3a, Pde6g, Pde7a, Pdha1, Pfkfb1, Phf20l1, Phka1, Phyh, Pick1, Pigbos1, Pik3r1, Pim3, Pink1, Pitrm1, Plin4, Pln,
Plxnb1, Pnpla2, Pogz, Popdc1, Pou2f1, Ppara, Ppargc1a, Ppcdc, Ppil1, Ppm1k, Ppp1r3d, Ppp5c, Prdx3, Prepl, Prkaa2, Prkd1, Prps1l3, Ptgfr, Ptgr2, Pxmp2, Qars1, Qki, Rab9, Ralgapa1, Rap1gap2,
Rapgef4, Rasl2-9, Rbbp6, Rbfox1, Rbm27, Rbm38, Rdh14, Retsat, Rexo1, Rgs2, Rhobtb3, Ric8b, Ripor2, Rmnd5a, Rnf114, Rnf128, Zfp36, Rnf227, Rpl3l, Rprd1a, Rps6ka5, Rsrc2, Rtf1, Rtn2, Rtn4ip1,
Rxrg, Ryr2, Sbk1, Sdha, Sdhc, Selenbp1, Serac1, Serinc1, Serpinb9c, Sgcg, Shld1, Siae, Sik1, Slc22a3, Slc22a5, Slc25a12, Slc25a25, Slc25a26, Slc25a29, Slc27a1, Slc2a4, Slc36a2, Slc38a10, Slc38a3, Slc4a3,
Slc6a6, Slco3a1, Slf1, Smim19, Smim8, Snap23, Snrpb, Snrpd3, Sox6, Spata33, Spop, Spryd7, Ssbp2, St3gal3, St8sia2, Stk39, Sucla2, Suclg1, Suclg2, Svip, Syde2, Tab2, Tacc2, Tars3, Tbc1d10c,
Tbc1d16, Tbc1d24, Tbc1d4, Tcaim, Tcea3, Timm29, Timp4, Tmed1, Tmem161a, Tmem164, Tmem170b, Tmem186, Tmem201, Tmem38a, Tmem47, Tmem65, Tmem70, Tmtc1, Tnfaip8, Tollip, Trabd2b, Trappc2l, Trdn, Trim12c, Trim40,
Trim68, Trmt5, Tsc2, Tsc22d1, Ttbk2, Ttc17, Ttc19, Ttc32, Ttll1, Ttll3, Ttn, Tufm, Tusc1, Twnk, Txn2, Txnrd2, Ube2b, Ubr2, Ubtd1, Ubxn10, Uhrf2, Ulk1, Unc45b, Uqcrq, Utf1,
Uxt, Vegfb, Vldlr, Vps41, Vrk3, Vwa8, Wdr33, Wnk2, Wnt5a, X16301, Xist, Yipf7, Zdhhc14, Zfand3, Zfp142, Zfp24, Zfp46, Zfp60, Zfp612, Zfp655, Zfp771, Zfp821, Zfpm2, Zfyve21, Zrsr2-ps1,
Zscan29, Zswim5, Zyg11b

Gene list: creb1 22108299 heart left ventricle lof mouse gpl1261 gds3660
Study: GDS3660
